Gene set: SLC1A4
Species: Homo sapiens
Database: Harmonizome dataset LINCS L1000 CMAP CRISPR Knockout Consensus Signatures
Description: solute carrier family 1 (glutamate/neutral amino acid transporter), member 4.  (NCBI Entrez Gene Database, 6509)
Link: https://ncbi.nlm.nih.gov/gene/6509
Set type: gene perturbation
Association: gene-gene associations by differential expression of gene A following perturbation of gene B
Measurement: gene expression by L1000 assay

Increased expression (250):
IFI44L, GAPDH, PLN, GNAS, ISG15, MYH11, CXCL14, TMSB15A, OAS1, USP7, GREM1, RSAD2, MX1, MGP, RNASE1, RTN1, IFI6, DPYSL3, HOPX, RNASE6, PDLIM3, AQP1, PLCB3, MAP7, OAS3,
CD52, ACTG2, CXCR4, RGS5, XAF1, CEACAM5, MX2, S100P, TCIM, MAN1C1, AQP3, GUCY1A1, PCSK1, CSRP1, LGR5, CHN2, CEACAM6, TSPAN7, ENPP1, RCAN2, A2M, IFIH1, IFIT1, DACH1, EPHX1,
TMEM158, OAS2, ASPN, C1R, REEP1, DPYD, VCAM1, PRUNE2, CRISP3, GCH1, IGFBP5, CD93, BANK1, HNMT, SERPINI1, FOXF1, GSTT1, LIMCH1, DEFA5, DNAJA3, BST2, FILIP1L, CD69, ADGRF5, MFAP4,
PTK2, DES, C3, OLFM4, HERC5, MTUS1, ID1, SRGN, IFI44, TMEM255A, CXCL11, LPAR1, HSD17B6, ITGA8, DEPP1, SLC39A8, TBC1D4, PPP2R1B, PDE2A, CCL21, MAOA, RGS1, TRIM14, HERC6, MFHAS1,
SPINK1, IFI27, PRDX2, MAFB, PRDX4, PBX1, RAB25, IDO1, GALNT7, COL4A6, USP18, LAGE3, PLA2G2A, PCP4, INSM1, GIMAP6, ZNF652, RPS4Y1, ADH1B, IFITM1, ABCA8, GPRASP1, NTRK2, RPN2, MS4A6A,
TNFAIP3, LAPTM4B, DDX60, CPE, COL10A1, SFTPA2, ADAMDEC1, SOBP, CCL11, MPPED2, TMEM47, ACKR3, MAST2, MAST4, BCHE, CADM1, ATP8A1, ADAT1, CNN1, LTB, MYO1D, MS4A4A, FRZB, UQCR11, EIF4G1,
JAM3, CCR2, RAMP3, GUSBP3, SFTPB, SH3BGRL, MBD1, PDGFRL, FOXA1, OLFM1, LMO2, UPK1A, COL14A1, TOX3, ERG, OGDH, DCN, DCHS1, EPYC, RPS5, PARP12, AMPD3, TNFRSF21, DEGS1, TIMM8B,
PLVAP, TIMP3, GIMAP4, CCL20, PDLIM5, DEFA6, CXCL13, DMBT1, TAL1, SIDT2, VKORC1, ENC1, AKR7A2, BEX1, NNMT, CCR1, ARHGAP6, CCL19, C7, ANXA6, CYFIP2, ST6GALNAC5, FZD5, NDUFB8, COL4A5,
SRPRA, PLA2G4C, EXPH5, TLE4, IL20RA, CLCA1, AGR2, PRR15L, KRT20, CSGALNACT1, DCLK1, RAPGEF5, FAM120A, CACNA2D2, IL13RA2, UQCRQ, YTHDF1, SLC37A1, GDF15, GANAB, ISCA1, ARHGEF12, IGF1, ZNF264, MMP1,
GRK5, COPA, DAP, HMGB3, TENT4A, CD320, MTR, PTGER4, CLEC3B, FYCO1, GOLM1, SETMAR, GSAP, H1-2, DPM3, SELENOW, UGDH, CPVL, CHST1, DIAPH2, NELFCD, GPX3, MEOX2, CXCL10, REG3A

Decreased expression (250):
KRT14 MAMLD1 KRT5 TM4SF1 KRT15 TUBB6 KRT17 KRT19 ARID4A CRYAB AZGP1 PEG10 AHNAK KRT16 EMP1 OXTR ANXA3 CSTA CTTN ANXA1 DKK1 TFRC MYOF AMDHD2 PERP
MBOAT7 PUF60 SIRT3 SLC38A1 CARMIL1 HACD3 ALDH2 IRF4 CCN2 POLG2 SULT1C2 EIF5 SERPINB5 BIK KLK5 G0S2 CLTB LGALS3 UGT2B28 SLC1A4 STC2 ASNS S100A11 GABRP DSP
ANPEP UFM1 ADD3 IL1R2 BAMBI VTCN1 FABP7 EHHADH ITGA6 BBOX1 MARCKS SFRP1 TFDP2 KRT6B MME PRNP CA2 FOSL2 PELI1 S100A10 TFF2 TRIM29 SOSTDC1 KLF6 PLBD1
CHAC1 LAMB3 TFAP2C KDELR3 LRRN3 F2RL1 RAB1A DHRS2 TIMM9 MYO1B ANXA2P2 BID MGLL MXRA5 POPDC3 GADD45A YWHAE PI3 SPON2 OAT CAPG DCT PDZK1IP1 MET DHRS3
ASS1 RND3 EEF1D DNAJB1 DEFB1 P3H2 HSPA2 PTPRK LPIN1 KRT6A ALDH3B2 DHCR24 GLOD4 SIRPA FTH1 GLDC EZR PLK2 ALCAM AOC1 OPHN1 PNMA8A LASP1 TP63 PLIN2
ARHGAP29 CCR7 TCTN2 GPER1 ALOX15B DOK5 CD59 ADAM10 MRPL18 EFNB3 FAR2 SLC39A4 ADM DSG3 POLR2D EDN1 PROM1 ALDH1A3 ECHDC1 YWHAZ PKP1 SERPINB2 DSC2 KCNJ16 PRSS3
SGCE PLS1 LGALS1 PTHLH GMFB SINHCAF MYL12B TYMS ATF4 TLN2 ADGRE5 MT1X HSPH1 PITX3 FOXC1 CDH3 NUDT9 POLDIP2 AK5 JAG1 YPEL5 TSPO XPNPEP1 FXR1 TGIF1
NMD3 ATP1B3 SLC7A1 GPRC5A TGFBR2 ABHD3 PPFIA1 FSCN1 RGS4 SPRR1A MT1G PDE4DIP CORO1C PDIA6 RAP1B GPM6B WWC1 TACSTD2 RAB8B CITED1 TMEM14A FOLR1 SELENOT RSL24D1 HSPA12A
MT1HL1 CXCL8 PDCD4 FNDC3B SLC2A1 MSH2 WDR43 THAP9-AS1 NLRP2 ZNF185 MT1F HACD2 PRF1 ZBTB18 RETSAT NQO1 TMEM45A BHLHE41 CAV2 TSC22D1 MATN2 CTSB TRAK1 CALML3 EVL
ACSL4 ETS1 CLDN8 CCN3 SPRR1B LY6D FADS3 SERPINB4 CBS FPGS FJX1 TNNT1 KLK11 SOX10 CNN2 ACOT9 ITGB1BP1 CHI3L1 ZYX DLD ROPN1B CHST2 PHLDA1 CDC42 GNAI3
